Organism: Homo sapiens
Source: Enrichr library LINCS L1000 Chem Pert
Set type: genes differentially expressed after treatment with a drug or compound
Resource: https://clue.io/

Up-regulated or higher (62):
- ADD3 (adducin 3)
- ANK3 (ankyrin 3)
- ANXA1 (annexin A1)
- ARID5B (AT-rich interaction domain 5B)
- BCAT1 (branched chain amino acid transaminase 1)
- BCL6 (BCL6 transcription repressor)
- CARHSP1 (calcium regulated heat stable protein 1)
- CCN1 (cellular communication network factor 1)
- CCN2 (cellular communication network factor 2)
- CD59 (CD59 molecule (CD59 blood group))
- CD99 (CD99 molecule (Xg blood group))
- CDC42BPA (CDC42 binding protein kinase alpha)
- CDK14 (cyclin dependent kinase 14)
- CDKN1B (cyclin dependent kinase inhibitor 1B)
- CEBPD (CCAAT enhancer binding protein delta)
- CHI3L1 (chitinase 3 like 1)
- CHI3L2 (chitinase 3 like 2)
- CHIC2 (cysteine rich hydrophobic domain 2)
- CLDN1 (claudin 1)
- CLU (clusterin)
- CTDSP2 (CTD small phosphatase 2)
- CYTH1 (cytohesin 1)
- DEPP1 (DEPP autophagy regulator 1)
- DHRS2 (dehydrogenase/reductase 2)
- DUSP6 (dual specificity phosphatase 6)
- EAPP (E2F associated phosphoprotein)
- EGR1 (early growth response 1)
- FABP7 (fatty acid binding protein 7)
- FGFR3 (fibroblast growth factor receptor 3)
- FN1 (fibronectin 1)
- GATA3 (GATA binding protein 3)
- GBP2 (guanylate binding protein 2)
- GPR37 (G protein-coupled receptor 37)
- HBP1 (HMG-box transcription factor 1)
- IGF1R (insulin like growth factor 1 receptor)
- JUN (Jun proto-oncogene, AP-1 transcription factor subunit)
- KDM3A (lysine demethylase 3A)
- KLF6 (KLF transcription factor 6)
- KLF9 (KLF transcription factor 9)
- KLHL21 (kelch like family member 21)
- KRT17 (keratin 17)
- NR1D2 (nuclear receptor subfamily 1 group D member 2)
- PAWR (pro-apoptotic WT1 regulator)
- PEG3 (paternally expressed 3)
- PLPP3 (phospholipid phosphatase 3)
- RGCC (regulator of cell cycle)
- S100P (S100 calcium binding protein P)
- SAT1 (spermidine/spermine N1-acetyltransferase 1)
- SOX9 (SRY-box transcription factor 9)
- STOM (stomatin)
- TCF4 (transcription factor 4)
- TFPI (tissue factor pathway inhibitor)
- TIAM1 (TIAM Rac1 associated GEF 1)
- TMT1A (thiol methyltransferase 1A)
- TNFAIP6 (TNF alpha induced protein 6)
- TRD (T cell receptor delta locus)
- TRDV3 (T cell receptor delta variable 3)
- TSC22D3 (TSC22 domain family member 3)
- TXNIP (thioredoxin interacting protein)
- UBXN7 (UBX domain protein 7)
- UGCG (UDP-glucose ceramide glucosyltransferase)
- VCAM1 (vascular cell adhesion molecule 1)

Down-regulated or lower (35):
PCP4 AOC1 EPHA3 TIMCC RRS1 DDIT4 LAPTM4B NEFH GDF15 CEACAM5 MAT2A OLFM4 PI3 TCFL5 MSMB HSPA1A DCT CHGB CCND1 TFF1 CPB1 CDC25A KANK1 SAMSN1 LSM5
TFF3 GNAL IDH1 SERPINB2 ATP10B CCNE2 LEF1 CXCL11 SNAP25 HBD

Set: LJP006 HME1 3H-PI-103-0.12
